Organism: Homo sapiens
Source: Harmonizome dataset Tahoe Therapeutics Tahoe 100M Perturbation Atlas
Set type: drug perturbation
Association: gene-drug perturbation associations by differential expression of gene following drug perturbation
Measurement: gene expression by RNA-seq

Increased expression (100):
- IGFBP3 (insulin like growth factor binding protein 3)
- LOC112694756 (uncharaterized LOC112694756)
- CD44 (CD44 molecule (IN blood group))
- PALM2AKAP2 (PALM2 and AKAP2 fusion)
- AKAP12 (A-kinase anchoring protein 12)
- HSP90AA1 (heat shock protein 90 alpha family class A member 1)
- HIVEP2 (HIVEP zinc finger 2)
- IRAK2 (interleukin 1 receptor associated kinase 2)
- MYH9 (myosin heavy chain 9)
- BIRC3 (baculoviral IAP repeat containing 3)
- ERO1A (endoplasmic reticulum oxidoreductase 1 alpha)
- ANKRD11 (ankyrin repeat domain 11)
- IGF2 (insulin like growth factor 2)
- EEF2 (eukaryotic translation elongation factor 2)
- SVIL (supervillin)
- HSP90AB1 (heat shock protein 90 alpha family class B member 1)
- MCL1 (MCL1 apoptosis regulator, BCL2 family member)
- ABTB2 (ankyrin repeat and BTB domain containing 2)
- POTEF (POTE ankyrin domain family member F)
- FTH1 (ferritin heavy chain 1)
- MAP4K4 (mitogen-activated protein kinase kinase kinase kinase 4)
- SND1 (staphylococcal nuclease and tudor domain containing 1)
- B2M (beta-2-microglobulin)
- PLEC (plectin)
- SF3B1 (splicing factor 3b subunit 1)
- LDHA (lactate dehydrogenase A)
- NDRG1 (N-myc downstream regulated 1)
- PLOD2 (procollagen-lysine,2-oxoglutarate 5-dioxygenase 2)
- LRRFIP1 (LRR binding FLII interacting protein 1)
- RPS12 (ribosomal protein S12)
- SAMD4A (sterile alpha motif domain containing 4A)
- MPRIP (myosin phosphatase Rho interacting protein)
- PRRC2C (proline rich coiled-coil 2C)
- SRRM2 (serine/arginine repetitive matrix 2)
- FNDC3B (fibronectin type III domain containing 3B)
- KTN1 (kinectin 1)
- ITGB1 (integrin subunit beta 1)
- PABPC1 (poly(A) binding protein cytoplasmic 1)
- ANXA2 (annexin A2)
- SEMA3C (semaphorin 3C)
- ANGPTL4 (angiopoietin like 4)
- CRIM1 (cysteine rich transmembrane BMP regulator 1)
- MED13 (mediator complex subunit 13)
- SLC2A3 (solute carrier family 2 member 3)
- GPC5 (glypican 5)
- PHLDB2 (pleckstrin homology like domain family B member 2)
- FNDC3A (fibronectin type III domain containing 3A)
- EGR1 (early growth response 1)
- STAT3 (signal transducer and activator of transcription 3)
- KCNH8 (potassium voltage-gated channel subfamily H member 8)
- CD55 (CD55 molecule (Cromer blood group))
- BIRC2 (baculoviral IAP repeat containing 2)
- ACTN1 (actinin alpha 1)
- RAB6A (RAB6A, member RAS oncogene family)
- RALY (RALY heterogeneous nuclear ribonucleoprotein)
- HSPA8 (heat shock protein family A (Hsp70) member 8)
- TGM2 (transglutaminase 2)
- SMAD3 (SMAD family member 3)
- EIF4H (eukaryotic translation initiation factor 4H)
- HLA-B (major histocompatibility complex, class I, B)
- TMBIM6 (transmembrane BAX inhibitor motif containing 6)
- DNAJB1 (DnaJ heat shock protein family (Hsp40) member B1)
- ATXN1 (ataxin 1)
- NUMA1 (nuclear mitotic apparatus protein 1)
- MSN (moesin)
- TBC1D22A (TBC1 domain family member 22A)
- DYNC1H1 (dynein cytoplasmic 1 heavy chain 1)
- NFKBIA (NFKB inhibitor alpha)
- PDIA3 (protein disulfide isomerase family A member 3)
- PCNX4 (pecanex 4)
- MICAL2 (microtubule associated monooxygenase, calponin and LIM domain containing 2)
- SLCO4A1 (solute carrier organic anion transporter family member 4A1)
- HPCAL1 (hippocalcin like 1)
- ZFP36L1 (ZFP36 like 1 zinc finger CCCH-type)
- BASP1 (brain abundant membrane attached signal protein 1)
- ASH1L (ASH1 like histone lysine methyltransferase)
- ETS1 (ETS proto-oncogene 1, transcription factor)
- ACTG1 (actin gamma 1)
- DNER (delta/notch like EGF repeat containing)
- MYO9B (myosin IXB)
- SLC35F2 (solute carrier family 35 member F2)
- PPP1R15A (protein phosphatase 1 regulatory subunit 15A)
- AHNAK (AHNAK nucleoprotein)
- NCEH1 (neutral cholesterol ester hydrolase 1)
- LAMA5 (laminin subunit alpha 5)
- PANX1 (pannexin 1)
- ITPR3 (inositol 1,4,5-trisphosphate receptor type 3)
- NFE2L1 (NFE2 like bZIP transcription factor 1)
- PODXL (podocalyxin like)
- FLNA (filamin A)
- PITPNB (phosphatidylinositol transfer protein beta)
- NOL3 (nucleolar protein 3)
- RPL3 (ribosomal protein L3)
- EFR3A (EFR3 homolog A)
- PDZD8 (PDZ domain containing 8)
- PICALM (phosphatidylinositol binding clathrin assembly protein)
- ARID1A (AT-rich interaction domain 1A)
- GLS2 (glutaminase 2)
- NEDD4 (NEDD4 E3 ubiquitin protein ligase)
- DGKD (diacylglycerol kinase delta)

Decreased expression (100):
- GAPDH (glyceraldehyde-3-phosphate dehydrogenase)
- VIM (vimentin)
- RBM39 (RNA binding motif protein 39)
- TAF1D (TATA-box binding protein associated factor, RNA polymerase I subunit D)
- DST (dystonin)
- HSPA5 (heat shock protein family A (Hsp70) member 5)
- TAS2R14 (taste 2 receptor member 14)
- FUS (FUS DNA/RNA binding protein)
- THSD4 (thrombospondin type 1 domain containing 4)
- PARD3 (par-3 family cell polarity regulator)
- HMGA2 (high mobility group AT-hook 2)
- WAC (WW domain containing adaptor with coiled-coil)
- RSF1 (remodeling and spacing factor 1)
- NUCKS1 (nuclear casein kinase and cyclin dependent kinase substrate 1)
- DIAPH3 (diaphanous related formin 3)
- DPYD (dihydropyrimidine dehydrogenase)
- ZBTB20 (zinc finger and BTB domain containing 20)
- EXOC4 (exocyst complex component 4)
- TOP2A (DNA topoisomerase II alpha)
- PPP6R3 (protein phosphatase 6 regulatory subunit 3)
- SEPTIN7 (septin 7)
- TPX2 (TPX2 microtubule nucleation factor)
- RAD51B (RAD51 paralog B)
- SCLT1 (sodium channel and clathrin linker 1)
- HMGB1 (high mobility group box 1)
- LUC7L3 (LUC7 like 3 pre-mRNA splicing factor)
- TBC1D5 (TBC1 domain family member 5)
- SMYD3 (SET and MYND domain containing 3)
- TPT1 (tumor protein, translationally-controlled 1)
- APOLD1 (apolipoprotein L domain containing 1)
- NAV2 (neuron navigator 2)
- OGA (O-GlcNAcase)
- ZNF638 (zinc finger protein 638)
- KCNMA1 (potassium calcium-activated channel subfamily M alpha 1)
- APBB2 (amyloid beta precursor protein binding family B member 2)
- AK1 (adenylate kinase 1)
- SPAG9 (sperm associated antigen 9)
- PGK1 (phosphoglycerate kinase 1)
- PRH1 (proline rich protein HaeIII subfamily 1)
- PRSS23 (serine protease 23)
- MAPKAP1 (MAPK associated protein 1)
- ERBIN (erbb2 interacting protein)
- ZNF292 (zinc finger protein 292)
- SMC4 (structural maintenance of chromosomes 4)
- RERE (arginine-glutamic acid dipeptide repeats)
- AKT3 (AKT serine/threonine kinase 3)
- NCOR1 (nuclear receptor corepressor 1)
- HNRNPA2B1 (heterogeneous nuclear ribonucleoprotein A2/B1)
- TMEM263 (transmembrane protein 263)
- TM4SF1 (transmembrane 4 L six family member 1)
- RBM25 (RNA binding motif protein 25)
- TBL1XR1 (TBL1X/Y related 1)
- MYO9A (myosin IXA)
- ZC3H6 (zinc finger CCCH-type containing 6)
- UBE2K (ubiquitin conjugating enzyme E2 K)
- DLG1 (discs large MAGUK scaffold protein 1)
- PTMA (prothymosin alpha)
- FBXO11 (F-box protein 11)
- TCF12 (transcription factor 12)
- CKAP2 (cytoskeleton associated protein 2)
- LCORL (ligand dependent nuclear receptor corepressor like)
- ARHGEF12 (Rho guanine nucleotide exchange factor 12)
- SLC2A13 (solute carrier family 2 member 13)
- ACER3 (alkaline ceramidase 3)
- COPB1 (coat protein complex I subunit beta 1)
- SNX14 (sorting nexin 14)
- GPC6 (glypican 6)
- AP3B1 (adaptor related protein complex 3 subunit beta 1)
- SEMA3A (semaphorin 3A)
- RGS17 (regulator of G protein signaling 17)
- ARID1B (AT-rich interaction domain 1B)
- PNISR (PNN interacting serine and arginine rich protein)
- ZEB1 (zinc finger E-box binding homeobox 1)
- IMMP2L (inner mitochondrial membrane peptidase subunit 2)
- PDE4D (phosphodiesterase 4D)
- ATP1B3 (ATPase Na+/K+ transporting subunit beta 3)
- UBE2E2 (ubiquitin conjugating enzyme E2 E2)
- SMAD2 (SMAD family member 2)
- TUBA1B (tubulin alpha 1b)
- ASXL1 (ASXL transcriptional regulator 1)
- GNAS (GNAS complex locus)
- KDM3A (lysine demethylase 3A)
- PHIP (PHIP subunit of CUL4-Ring ligase complex)
- FBXL20 (F-box and leucine rich repeat protein 20)
- BBS9 (Bardet-Biedl syndrome 9)
- DTNA (dystrobrevin alpha)
- PPFIA1 (PPFI scaffold protein A1)
- MBD5 (methyl-CpG binding domain protein 5)
- CBL (Cbl proto-oncogene)
- PCNX1 (pecanex 1)
- UTRN (utrophin)
- MIS18BP1 (MIS18 binding protein 1)
- DYNLRB1 (dynein light chain roadblock-type 1)
- BCKDHB (branched chain keto acid dehydrogenase E1 subunit beta)
- AFF4 (ALF transcription elongation factor 4)
- NF1 (neurofibromin 1)
- PRKDC (protein kinase, DNA-activated, catalytic subunit)
- BABAM2 (BRISC and BRCA1 A complex member 2)
- NINL (ninein like)
- DERA (deoxyribose-phosphate aldolase)

Gene set: NVP-BHG712_SW 1271
NVP-BHG712 perturbation in SW 1271 cell line (Tahoe Therapeutics)
